CPC014 PC3 24H-s2004-10.0
Homo sapiens, Enrichr library LINCS L1000 Chem Pert

Set type: genes differentially expressed after treatment with a drug or compound
Resource: https://clue.io/

Up-regulated or higher (138):
- AOX1 (aldehyde oxidase 1)
- MYNN (myoneurin)
- KSR1 (kinase suppressor of ras 1)
- FOXC2 (forkhead box C2)
- EDA (ectodysplasin A)
- DCTD (dCMP deaminase)
- COPZ2 (coat protein complex I subunit zeta 2)
- ATG12 (autophagy related 12)
- ARID5B (AT-rich interaction domain 5B)
- AKIRIN2-AS1
- SERPINB13 (serpin family B member 13)
- CA5BP1 (carbonic anhydrase 5B pseudogene 1)
- RFX1 (regulatory factor X1)
- APMAP (adipocyte plasma membrane associated protein)
- COL1A1 (collagen type I alpha 1 chain)
- AP1G2 (adaptor related protein complex 1 subunit gamma 2)
- CXCL5 (C-X-C motif chemokine ligand 5)
- AP1S1 (adaptor related protein complex 1 subunit sigma 1)
- VAPB (VAMP associated protein B and C)
- RPL31 (ribosomal protein L31)
- ADAMTS7 (ADAM metallopeptidase with thrombospondin type 1 motif 7)
- ARF3 (ARF GTPase 3)
- BCL7C (BAF chromatin remodeling complex subunit BCL7C)
- KCNK10 (potassium two pore domain channel subfamily K member 10)
- CDKN2A (cyclin dependent kinase inhibitor 2A)
- CDK13 (cyclin dependent kinase 13)
- SLC38A6 (solute carrier family 38 member 6)
- DR1 (down-regulator of transcription 1)
- ELK1 (ETS transcription factor ELK1)
- PPP6R1 (protein phosphatase 6 regulatory subunit 1)
- MEIS3P1 (Meis homeobox 3 pseudogene 1)
- INPP4B (inositol polyphosphate-4-phosphatase type II B)
- MFF (mitochondrial fission factor)
- COPS7B (COP9 signalosome subunit 7B)
- SQLE (squalene epoxidase)
- HNF4G (hepatocyte nuclear factor 4 gamma)
- SZRD1 (SUZ RNA binding domain containing 1)
- CYP3A43 (cytochrome P450 family 3 subfamily A member 43)
- VCAM1 (vascular cell adhesion molecule 1)
- BEST2 (bestrophin 2)
- ODR4 (odr-4 GPCR localization factor homolog)
- CDK10 (cyclin dependent kinase 10)
- HLA-DRA (major histocompatibility complex, class II, DR alpha)
- UBE2C (ubiquitin conjugating enzyme E2 C)
- GPR107 (G protein-coupled receptor 107)
- KIAA0753 (KIAA0753)
- PSIP1 (PC4 and SRSF1 interacting protein 1)
- PLXNA1 (plexin A1)
- ERBB3 (erb-b2 receptor tyrosine kinase 3)
- TAF7L (TATA-box binding protein associated factor 7 like)
- PODXL (podocalyxin like)
- TCP11L1 (t-complex 11 like 1)
- CCKBR (cholecystokinin B receptor)
- BAP1 (BRCA1 associated deubiquitinase 1)
- AGL (amylo-alpha-1,6-glucosidase and 4-alpha-glucanotransferase)
- TAF1A (TATA-box binding protein associated factor, RNA polymerase I subunit A)
- CDC14B (cell division cycle 14B)
- EPOR (erythropoietin receptor)
- ADGRL4 (adhesion G protein-coupled receptor L4)
- TRIB3 (tribbles pseudokinase 3)
- C1QA (complement C1q A chain)
- PRX (periaxin)
- ECEL1 (endothelin converting enzyme like 1)
- KLHL35 (kelch like family member 35)
- MAP2K2 (mitogen-activated protein kinase kinase 2)
- CCDC59 (coiled-coil domain containing 59)
- SRPK3 (SRSF protein kinase 3)
- IGHA1 (immunoglobulin heavy constant alpha 1)
- CCT6A (chaperonin containing TCP1 subunit 6A)
- ARID1A (AT-rich interaction domain 1A)
- SMC1A (structural maintenance of chromosomes 1A)
- EPS8L1 (EPS8 signaling adaptor L1)
- ACKR4 (atypical chemokine receptor 4)
- ANKRA2 (ankyrin repeat family A member 2)
- EI24 (EI24 autophagy associated transmembrane protein)
- AMDHD2 (amidohydrolase domain containing 2)
- FBXL12 (F-box and leucine rich repeat protein 12)
- TLL2 (tolloid like 2)
- P4HA2 (prolyl 4-hydroxylase subunit alpha 2)
- CACNG5 (calcium voltage-gated channel auxiliary subunit gamma 5)
- DHRS12 (dehydrogenase/reductase 12)
- APOE (apolipoprotein E)
- TRIM13 (tripartite motif containing 13)
- FAM174C (family with sequence similarity 174 member C)
- BEX4 (brain expressed X-linked 4)
- TMEM97 (transmembrane protein 97)
- H2BC4 (H2B clustered histone 4)
- RNASEH2A (ribonuclease H2 subunit A)
- CCDC144A (coiled-coil domain containing 144A)
- RASA1 (RAS p21 protein activator 1)
- NEU2 (neuraminidase 2)
- ODAD2 (outer dynein arm docking complex subunit 2)
- HOMER2 (homer scaffold protein 2)
- AAK1 (AP2 associated kinase 1)
- SLC29A1 (solute carrier family 29 member 1 (Augustine blood group))
- GADD45A (growth arrest and DNA damage inducible alpha)
- MAP3K4 (mitogen-activated protein kinase kinase kinase 4)
- GSTM1 (glutathione S-transferase mu 1)
- UBQLN2 (ubiquilin 2)
- KCNQ1 (potassium voltage-gated channel subfamily Q member 1)
- TMEM230 (transmembrane protein 230)
- NFIB (nuclear factor I B)
- C1orf116 (chromosome 1 open reading frame 116)
- COCH (cochlin)
- GNAI3 (G protein subunit alpha i3)
- KRTAP9-9 (keratin associated protein 9-9)
- ARSD (arylsulfatase D)
- RAB3GAP2 (RAB3 GTPase activating non-catalytic protein subunit 2)
- SOD2 (superoxide dismutase 2)
- POLR1C (RNA polymerase I and III subunit C)
- CHMP4A (charged multivesicular body protein 4A)
- NPTN (neuroplastin)
- FYN (FYN proto-oncogene, Src family tyrosine kinase)
- GRK6 (G protein-coupled receptor kinase 6)
- DYRK2 (dual specificity tyrosine phosphorylation regulated kinase 2)
- CALU (calumenin)
- AP1S2 (adaptor related protein complex 1 subunit sigma 2)
- MAMLD1 (mastermind like domain containing 1)
- ANXA2 (annexin A2)
- BMP15 (bone morphogenetic protein 15)
- COPS8 (COP9 signalosome subunit 8)
- PNP (purine nucleoside phosphorylase)
- PLSCR2 (phospholipid scramblase 2)
- EPHA3 (EPH receptor A3)
- AK2 (adenylate kinase 2)
- BRCA2 (BRCA2 DNA repair associated)
- PLXDC1 (plexin domain containing 1)
- SLC38A7 (solute carrier family 38 member 7)
- RASSF8 (Ras association domain family member 8)
- DENND5B (DENN domain containing 5B)
- PAGR1 (PAXIP1 associated glutamate rich protein 1)
- CCNA1 (cyclin A1)
- NCR3 (natural cytotoxicity triggering receptor 3)
- SRC (SRC proto-oncogene, non-receptor tyrosine kinase)
- CASQ1 (calsequestrin 1)
- C1QB (complement C1q B chain)
- PDS5A (PDS5 cohesin associated factor A)
- CCND2 (cyclin D2)

Down-regulated or lower (112):
AASDHPPT ABL2 ACSBG1 ACTR5 ACVR1 ADAMTS9 ADCK2 ADRA1A AGER AHNAK ANGEL2 AP1M2 APOBEC3G ARHGAP25 ARID4B ARL2BP ARL3 ASB4 ASXL2 ATP2A3 ATP2B1 ATRX ATXN3 AURKA B3GALT1
BHLHE40 BICD2 BLTP1 C1orf56 C2 CADM4 CALY CAPZA2 CASK CCHCR1 CCL18 CCND1 CD52 CDKN1C CEP135 CLEC4M COPB2 CRB1 CRISP3 CYP1A1 DIAPH1 DIPK2B DLEC1 DMAC2L DPH5
DST DUSP4 EPS8 FASTKD2 FCMR FRMPD4 FXR2 FXYD7 FZD1 G3BP2 GABRR2 GAP43 GAPDH GAS2 GH1 GLOD4 GPAA1 GPATCH8 GPR161 H2BC8 HEBP1 HFE HILPDA HLA-DMA HLF
HLTF IFNA14 IL16 IL21R IQSEC3 JMJD6 KCNH6 KNL1 LAMB4 LBR LINC01565 LYRM1 MACF1 MTCL1 MYBL2 MYO1F NPBWR2 NUDT21 NUP133 OLFML2B PAK6 PCLAF PMP22 PUM2 RBM48
RETREG1 RFX5 RNMT RUVBL1 SGF29 SH3BP5 TMA16 TMEM258 TOP2A TP53 TPD52L2 TRIM2
